Organism: Homo sapiens
Source: Enrichr library LINCS L1000 Chem Pert
Set type: genes differentially expressed after treatment with a drug or compound
Resource: https://clue.io/

Up-regulated or higher (17):
ANKRD12, ASF1A, BCKDHB, CAP2, CHAC1, CLN3, GMFB, HMBS, HMOX1, ITCH, MOG, MPZL1, NPHP4, SIGLEC8, SPICE1, ZXDB, ZXDC

Down-regulated or lower (17):
ASGR2 GABRR2 CSTF1 PARP2 CEP83 ARHGAP35 CCND3 CASP2 CLEC7A ATXN7L1 ARHGAP33 FEZ2 CLDN7 NALF2 FMO2 HBB EIF5A

Set: CPC001 PC3 6H-oxindole i-10.0
